Carvedilol-2000 mg/kg in Corn Oil-Rat-Heart-3d
Rattus norvegicus, Enrichr library DrugMatrix

Set type: genes differentially expressed in rat or human cells and tissues after a compound
Resource: https://ntp.niehs.nih.gov/drugmatrix/

Up-regulated or higher (277):
Tnfsf12 Scn7a Son Psmc2 Rpl12 Trex1 Perp Fcf1 Echs1 Psmd11 Fcgrt Ndufs2 Oas1k Urod Plbd1 Plaat3 Rtl8a Acat1 Psmb7 Ivns1abp Mybpc3 Depp1 Rock2 Nit2 Acox1
Higd2a Psmb3 Tnni3 Crat Isca2 Maf1 Ankmy2 Neurl2 Ybx1 Hsd17b10 Lamp1 Nlgn2 Retsat Ca14 Rps17 Npm1 Efnb3 Prph Cryab Me3 Rpl6 Cidea Pbld1 Pyroxd2 Acbd6
Ttn Adprhl1 Arl8b Ccnt2 Rpl10 Rps6 Mrps25 Ddx27 Mrpl30 Slc25a4 Slc25a20 Mrpl11 Fabp4 Polr2f Psmb4 Anpep Prodh1 Afg3l2 Sgcb Cpt2 Resf1 Rpl10a Ppargc1a Brpf1 Rpl23
Zfp638 Dram2 Wbp2 Hcfc1r1 Psmd12 Ndufs6 Acadm Ddc Fahd2a Pde4dip Rapgef5 Klf9 Babam2 Esd Pcmtd2 Rpl32 Cpt1b Kdelr1 Rps20 Plxnb1 Gpr21 Oxr1 C10h17orf58 Aqp7 Cs
Fam162a Golm1 Adora3 Gpihbp1 Use1 Txnip Sult1a1 Decr1 Hmgb1 Alas1 Acaa2 Klf15 Tpm1 Rpl29 Cox7b Gpcpd1 Tpd52l1 Baz1b Folr1 Park7 Glul Efr3a Slc7a6 Etfb Mylk3
Card19 Swi5 Pxmp2 Chd4 Mxd4 Tns1 Tjp1 Srsf5 Phb2 Tcp11l2 Nudt7 Rpl35a Ndufb5 Phldb1 Cyp2e1 Thap3 Isg20l1 Ypel3 Hadh Anxa2 Cpt1a Fh Ccl6 Cox17 Npy
Ptp4a3 Pabir1 Herpud1 Lmod2 Banf1 Sdhb Wbp1l Mgst1 Txlnb Mrpl18 Glrx3 Lamtor2 Slc4a1ap Acss2 Napa Ndufb10 Atp5mf Popdc2 Bola1 Ppfibp1 Pth2r Tsc22d3 Washc3 Mrps15 Ndufb7
Rps19 Nudt16l1 Grpel1 Pnpla2 Lrg1 Ppp2ca Tmem82 Ttc13 Obscn Psma4 Wdr45 Penk Map3k12 Ptpn11 Tmem212 Capn15 Ubl4a Cd36 Ppp1r3c Isca1 Nop53 Laptm4b Selenop Snx33 Pik3ip1
LOC100125365 Ccdc28a Rbbp7 Ephx2 Ttc1 Mcrip2 Clic5 Timp4 Tprg1l Hhatl Serping1 Kars1 Bag3 Ipo13 Myl3 Tmem134 Stard7 Rpl39 Chkb Rnf7 Ldaf1 Mmrn2 Sorbs1 Mrpl16 Fmc1
Cyp4b1 Hmgn3 Bzw2 Nipsnap1 Ndfip1 Rmdn1 Mrps9 Per1 Tmem256 Dnpep Ndufv2 Psmd4 Adra1b Nqo1 Nrbp2 Cd63 Ldhb Rnaset2 Pfdn1 Sh2b1 Cxxc5 Cmbl Nfib Gatad2b Mypn
Gypc Chchd3 Kgd4 Auh Mrpl10 Cox6a2 Pts Csrp3 Ube2g2 Dcxr Mrpl42 Aldh6a1 Usp2 Sesn1 Napg Idh3g Acads Mrps23 Ctsf Trim63 Oxa1l Nnt Dhrs7c Mavs Brd2
Dusp2 Pln

Down-regulated or lower (322):
Cox8b, Pgam1, Zfand6, Cd74, Nap1l4, Tmed7, Wdr13, Apln, Phospho1, Niban2, Ccng1, Ccn2, Hnrnpm, Hmga2, Sptbn1, Rcan2, Tnfrsf12a, Sparc, Kti12, Phlda1, Msl2, Kmt5a, Sdhd, Dcn, Col14a1,
Rmnd5a, Eln, Nid2, Cox18, Rheb, Fblim1, Lmcd1, Hrg, Mrps5, Col4a5, Anxa1, Rnpep, Inpp5a, Pcca, Pgk1, Postn, Wsb2, Rbm8a, Rbpms2, Sar1b, Ppa1, Irf2bpl, Ndufaf8, Tcf4, Bzw1,
Dsp, Tacr1, Sumo3, Cox5a, Ndufa10l1, Col5a1, Shisa5, Ptpa, Pla2g5, Ywhah, Man1c1, Tppp3, G0s2, Ets1, Egln1, Hmgn1, Ddx6, Bckdk, Inha, Myadm, Rhoc, Slc2a4, Ap2m1, Hspb7, S100a16,
Tagln2, Bri3, Mrps12, Ndufa5, Vegfb, Kiaa1191, C18h18orf32, Adamtsl4, Atf3, Lage3, Cdc42, St3gal5, C1qbp, Pnp, Mrps16, Plec, LOC685548, Puf60, Itgb1bp2, Ckm, Dlat, Hspb6, Col4a1, Araf, Klhl41,
Hltf, Trak2, Btf3, Ndufa3, Loxl1, Btg2, Mef2a, Ngdn, Txn1, Cldnd1, Pgap6, Alpk3, Hspb8, Cfl1, Rraga, Arl2bp, Pecr, Psme1, Actn2, Hspe1, Tmed9, Ntmt1, Atp5mc2, Tle5, Dusp3,
Itpa, Etnk1, Ltbp4, Gbe1, Dlc1, Gja1, Spag9, Uqcrh, Tmem263, Hopx, Usp28, Atp5po, Mdh2, Uqcrc2, Vim, Sypl1, Gfm1, Abcf1, Sec31a, Fam98a, Nexn, Rab6a, Dynll1, P4hb, Ldhal1,
Tsc22d4, Doc2g, Sh3bgr, LOC690109, Acta2, Cul3, Pcolce, Fbxw5, Samm50, Stat3, Ppif, Fos, Cxcl12, Slc38a2, Degs1, Nrep, Flna, Mrps7, Snw1, Tmem38a, Iqsec2, Nudt4, Tln1, C19h1orf198, Ddit4l,
Selenow, Glod5, Gask1b, Kcnt1, Sae1, Tubb5, Rack1, Smpd1, Macrod1, Dnajc15, Fhl1, Abra, Eif3h, Thada, Vdac2, Stt3b, Poglut3, Egln3, Ola1, Suclg1, Fkbp1a, Col5a3, Dyrk2, Serpinh1, Tmem50b,
Clu, Sat2, Atp1b1, Cav1, Dus1l, Anapc5, Sltm, Naxe, LOC100910973, Xirp1, Slc25a3, Cops9, Pole4, Bmal1, Cisd1, Mrfap1, C17h6orf62-ps1, Acsl1, Smad5, Sec11a, Npc2, Tspan3, Stx4, Sdcbp, Snx3,
Tpm4, Dmac1, Zeb1, Snx5, Sert1, Timm17a, Col6a1, Rrad, Alas2, Ciapin1, Raly, Hprt1, Dot1l, Mfap5, Rnf10, Sod2, Ehd1, Tubb4b, Lypla2, S100a4, Pcsk6, Usp14, Ube2z, Atp5pb, Gnb1,
Tsen15, Trak1, Cdv3l1, Atp5mc3, Calm2, Ptcd3, Col6a3, Sub1, Tspan12, Ppp2r1b, Lum, Pdk2, Sod1, Agrn, Adam15, Plcg1, Ldha, Mpc1, Ube2j2, Gstp1, Tcp1, Cxcl9, Itga7, Sln, G3bp2,
Tgm2, Ndufs7, Fam111a, Ccl2, Cnn3, Ndufb8, Prkar2a, Mrpl17, Marcks, Shmt2, Akr1b1, Dync1i2, Immt, Calm3, Sparcl1, Arf4, Mgp, Palm2akap2, RGD1561181, Fhl2, Ifrd1, Myh9, Osbpl9, Wdr1, RT1-Da,
Dync1li2, Nek7, Bola3, Ift43, Nme2, Coa5, Hacd1, Atp5f1c, Lrrfip2, Hnrnpk, Igfbp5, Atp6ap2, Ldb3, Slain2, Tuba1b, Ucp2, Ccdc80, Acta1, St3gal6, Timm23, Tfrc, Pdlim3
